RIPK2
Homo sapiens, Enrichr library LINCS L1000 CRISPR KO Consensus Sigs

Set type: genes differentially expressed after knockdown, knockout, mutation or overexpression of the named gene
Resource: https://maayanlab.cloud/sigcom-lincs/#/Download

Up-regulated or higher (247):
A2M, ABCA8, ABLIM1, ACTL6A, ADGRA3, ADGRL4, AKR1B10, AKR1C3, ALDH1A1, ALDH1A2, ALOX5, ANPEP, AOC1, APMAP, ARFGAP2, ARNT2, ASL, ASRGL1, BAZ2B, BCAM, BMX, BTBD3, C1QA, C1QB, C2CD5,
C3, CADPS2, CAMKK2, CCDC47, CCL20, CCNB2, CCNE1, CCP110, CD200, CD320, CD34, CD93, CDC20, CDKN2C, CFH, CFI, CHI3L1, CHPT1, CLCA1, CLTB, COG2, COL3A1, CPVL, CST3, CX3CR1,
CXCL6, CXCR4, CYB561, DACT1, DDX3Y, DEFA5, DEPP1, DLC1, DLK1, DNAJA3, DPAGT1, DPYD, EDN3, EFNA5, EFNB2, EIF1AY, ELK3, EMX2, ENG, ENPP2, ERG, ESM1, ESR1, ETNK1, FABP5,
FAF1, FAM234B, FAR2, FASTKD5, FCER1A, FCGBP, FGL2, FKBP4, FLG, FSD1, FXYD3, FZD10, GALC, GALNT10, GAS7, GASK1B, GIMAP4, GIMAP6, GJA1, GLB1L2, GLS, GPC3, GREB1, GRIA2, HAUS4,
HDAC9, HLA-DQA1, HLA-DQB1, HOXB2, HSPA1A, HSPA2, IARS2, ICAM2, ID3, IL1R1, IQGAP2, ISOC1, KCNK3, KCTD12, KDM5D, KIF1B, LAMA4, LAPTM4B, LCN2, LDLRAD4, LEPROT, LGALS1, LGR5, LMNB1, LMO2,
LPAR6, LRBA, LRIG1, LRRC47, LRRC8B, LST1, LTF, LXN, MCM2, MCM5, MCTP1, MECOM, MED28, MEOX2, MFAP2, MFNG, MGP, MGST2, MMP1, MMP7, MPDU1, MRPS2, MRPS28, MRPS35, MSX1,
MT1E, MT1HL1, MT3, NDC1, NETO2, NMU, NPTX2, NRCAM, NRIP1, NUAK1, NUDT15, OLFM4, PALMD, PCCA, PCCB, PDGFRA, PEG3, PFAS, PFKL, PLAC8, PLBD1, PLEKHJ1, PLPP2, PPOX, PPP2R1B,
PPT1, PTPRE, PVALB, RAPGEF5, RBM14, RBP1, REG3A, RELB, RELN, REXO2, RGL1, RHOBTB1, RNASE1, RNF43, RNPS1, RPIA, RPS4Y1, S100A9, SAMSN1, SCGB1D2, SCGB2A1, SERPINA1, SERPINA3, SERPINA5, SERPINA7,
SERPINF1, SH3GLB2, SINHCAF, SKP2, SLC25A13, SLC27A3, SLC47A1, SMAD1, SNRPB, SOAT1, SOX17, SPARCL1, SPON1, SPRY1, SPRY4, SRGN, SRPX2, STK38L, SYNGR2, SYT11, TACSTD2, TAL1, TARBP1, TCF4, TEAD4,
TFF3, TGFBI, TGM2, THYN1, TM4SF1, TMEM45A, TMX1, TNFSF10, TP53I3, TPBG, TPD52L2, TPPP3, TST, UBAC1, UGT2B28, UROD, VCAM1, VPS13A, XCL1, XYLT1, ZEB1, ZIC1

Down-regulated or lower (246):
ABCA2 ABHD4 ACOT13 ACTA1 ADAM10 ADAT1 ADCY9 ADIPOQ ADIRF ADM ALAS2 ALCAM ALDH18A1 ALDH5A1 AMZ2 ANKMY2 ANKRD11 AOPEP AP3S1 AQP3 AQP9 ARL4D ASS1 ATF3 ATP6AP2
ATP8B1 AUTS2 B4GALT4 BAMBI BCAS1 BEX1 BLNK BPHL CA2 CAB39 CALCA CAV2 CCL5 CCN2 CD9 CES1 CFD CITED2 CKB CLDN7 CLIC3 COL11A1 COL4A5 COL5A2 COL6A1
COPG1 COX7A2 CRISPLD2 CSPG5 CST1 CSTA CTSD CYFIP2 CYP1A1 DBI DCAF10 DDIT3 DDX21 DES DMTF1 DNAJC12 DSP DYNLT1 ECHDC3 ECM1 EIF2S3 ELN ENAH ENOPH1 ENPP1
EPPK1 EPS8L2 ERAP2 FABP4 FBLN2 FBXW12 FGB FGF13 FHL1 FN1 FNBP1 FOXC1 FOXD1 FTH1 FZD7 GABARAPL1 GAPDH GAS1 GLO1 GNA11 GP1BB GPRC5C GRB14 GRHPR GRINA
GSTZ1 GTF2H3 GZMB HBB HNRNPL HOXC10 HOXC6 ID2 ID4 IDS IFI6 IFIT3 IFITM1 IRF7 IRS1 ITM2C KCNJ16 KDM6A KLHL27 KLHL9 KLRC3 L1CAM LMCD1 LPL LPXN
LY6E LYRM2 MAMLD1 MAP4 MAP7 MAPT MATN2 MBOAT7 MFAP3L MFGE8 MMD MNAT1 MPC1 MS4A1 MUC5AC MXRA7 NDRG1 NGFR NKX3-1 NPEPL1 NPIPB3 NPRL2 NSDHL NTS NVL
OGDHL OPHN1 OSBPL10 PAK4 PALLD PARP8 PDE10A PDP1 PFKP PHLDA1 PIK3R1 PIN1 PJA2 PLA2G2A PLCB3 PLEC PLIN1 PPARG PPBP PPFIBP2 PPP1R1A PPP3CA PRR4 PRRG4 PSMD10
PTN PTPN13 RAB9A RADX RBM34 REEP1 RFC5 RNF128 RNF14 RNF141 RRS1 S100A10 S100P SAT1 SCAMP1 SCARB2 SCD SCD5 SCG2 SEC61B SEL1L3 SHTN1 SIRT3 SIX1 SLC17A5
SLC4A1 SLC67A1 SMAD6 SNAI2 SNX11 SORBS1 SPRR3 SSR4 STATH STK26 SYT1 TAP1 TBCA TENT5A TFF1 TGFA THBS4 TIMP3 TMEM100 TMEM255A TNNT1 TPM2 TRPM4 TSPAN13 TTC39A
TUBB2A TUBB2B UBE2J1 UBE2L6 UCP2 UFL1 UGT8 UPK1B UST VAMP1 XPNPEP1 XPOT YWHAZ ZBTB18 ZDHHC11 ZMAT3 ZNF160 ZNF185 ZNF264 ZNF652 ZNF721
